Organism: Rattus norvegicus
Source: Enrichr library DrugMatrix
Set type: genes differentially expressed in rat or human cells and tissues after a compound
Resource: https://ntp.niehs.nih.gov/drugmatrix/

Up-regulated or higher (290):
A2m Abat Abcc3 Abhd14b Acaa1b Acads Acat1 Acox2 Acsl4 Acsm2 Adh1c Ahcy Akr7a3 Alcam Ankrd46 Aox1 Apcs Apoa1 Apoa2 Atp5f1d Atp5mc1 Azgp1 Bri3 Bsg C13h1orf115
C3 C4bpa C9 Ca2 Cavin3 Cd74 Cdv3l1 Ces1e CES5 Cfi Cldn3 Clec4f Clic2 Clu Cmbl Cnn3 Comt Copb2 Cope Cops4 Cops6 Cox18 Cox7b Cp Cpq
Cpt2 Creg1 Csad Ctsf Ctsl Cxxc5 Cyp2a2 Cyp2c6 Cyp3a23-3a1 Cyp51 Cyp8b1 Ddx27 Decr1 Degs1 Desi2 Dmgdh Uox Dnlz Dnpep Dohh Dpys Dusp2 Ebpl Echdc2 Eef1b2
Eef2 Ehhadh Eif3g Eif5 Emc3 Enpp2 Ephx1 Erlin1 F5 Fads2 Fahd2a Fam120a Fbxw5 Fetub Fgf9 Fkbp11 Fmo3 Fmo5 Fndc3a Ftcd Gars1 Gc Gcgr Gclm Gda
Gdf15 Ggh Glyatl2 Gmppa Grhpr Grpel1 Gsta2 Gstm1 Gsta3 Gstp1 Gstt3 Hadhb Herpud1 Hibadh Hmga2 Hmox1 Hoga1 Hsd17b10 Hsd17b2 Hsd3b7 Hspa8 Hypk Igfbp2 Il1rap Itih4 Jade1
Katnbl1 Kcna2 Klkb1 Lcat Ldhd Lman1 LOC679725 Lrp11 Lurap1l Macrod1 Mat1a Mbl1 Mgat2 Mif Minpp1 Mogs Mpnd Mrpl16 Mrpl9 Mrps14 Mrps31 Mrps35 Mrps5 Mrps7 Mtarc1
Mxd4 Naxd Ndfip1 Ndufa5 Ndufb10 Ninj1 Nipsnap3a Nit2 Npm1 Nqo1 Nr1i2 Nudt4 Nupr1 Orm1 Osbpl9 P4hb Pabir1 Pbld1 Pccb Pcsk6 Pdk1 Pecr Perp Pfdn5 Pgrmc1
Plbd2 Plg Plpp2 Plrg1 Pnpla2 Pold4 Pole4 Polg2 Pop5 Ppcs Prdx4 Proc Prodh2 Psmb10 Psmb7 Psmd2 Psme1 Ptgr1 Pxmp2 Pxmp4 Rab17 Rack1 Rbis Rbp1 Rdh7
Reep6 Retreg1 Retsat Rexo2 RGD1564906 Rida Rmnd5a Rnase4 Rnaset2 Rnf130 Rnh1 Rpl10 Rpl10a Rpl12 Rpl23 Rpl39 Rpp14 Rps11 Rps15 Rps19 Rps20 Rps6 Rpsa Rrp7a S100a4
Sar1b Sccpdh Scp2 Sctr Sdhb Sds Selenbp1 Selenof Selenop Sephs2 Serp1 Serpina10 Serpina11 Serpina3c Serpina3m Serpina3n Serping1 Slc10a1 Slc22a1 Slc27a2 Slc2a2 Slc2a9 Slc37a4 Slc38a3 Slc38a4
Slc3a2 Slc40a1 Slco2b1 Slpi Smco4 Sqor Stat3 Suclg1 Sult1e1 Tacr1 Tcea3 Timm10 Timm13 Tm4sf4 Tmem134 Tmem147 Tmem14c Tmem150a Tmem176a Tmem205 Tmem223 Tmem248 Tns1 Trir Tsen34
Ttc1 Ttn Txndc15 Ube2g2 Ugp2 UGT1A6 Ugt2b15 Use1 Vdac2 Vtn Wbp1l Wfdc2 Ywhah Zeb1

Down-regulated or lower (310):
Abca8a, Abcb11, Abcc6, Acadl, Acly, Acp2, Acsl1, Adipor2, Aif1, Akr1c14, Akr1d1, Alad, Alb, Amacr, Amfr, Ang, Apoa5, Apoc1, Apoe, Apoo, Araf, Arg1, Arhgef19, Asgr2, Tat,
Atp5f1a, Atp5mc2, Atp5mc3, Atp5mf, Atp5pb, Atp5po, Atp6ap2, Avpr1a, Baat, Bkgd, Bmal1, Btbd1, Bzw1, C1qa, C1qb, C4bpb, Ca3, Calm2, Carhsp1, Ccdc47, Ccdc80, Ccl6, Ccs, Cd302, Cdc42,
Cdh1, Cdip1, Cdo1, Cela1, Ces1c, Cib2, Cisd1, Cisd3, Clpx, Col4a1, Copa, Cops9, Cox5a, Cpb2, Cpn1, Cpt1a, Crem, Crym, Csrp1, Cxcl12, Cyb5a, Cycs, Cyp1a2, Cyp2c11, Cyp2c22,
Cyp2e1, Cyp3a18, Cyp7a1, Dab2ip, Ddc, Dio1, Dnajc15, Dnase1l3, Dus1l, Dynll1, Dynlt3, Egfr, Egln1, Eif2s1, Eif2s2, Enpep, Erp29, Fabp1, Fabp7, Fads1, Fah, Fam98a, Fasn, Fbxo9, Fcgrt,
Fcna, Fem1b, Fkbp1a, Fmc1, Fmo1, Fth1, G0s2, G6pc1, Gabarap, Gamt, Gbe1, Gck, Gckr, Gdi2, Gfm1, Gjb1, Gk, Glod5, Glul, Gnmt, Gnpnat1, Gucy1b2, Gusb, Haao, Hacl1,
Hadh, Hao2, Higd2a, Hnrnpm, Hp, Hsbp1, HSD3B, Hspe1, Ibsp, Icam1, Igfbp3, Inmt, Insig2, Isca2, Itih3, Itpa, Jtb, Kctd6, Kdelr2, Pnp, Kmt2b, Kynu, Lamtor1, Ldha, Ldhal1,
Lipc, LOC100125365, LOC100910973, LOC120101643, LOC302085, LOC685548, Lrp1, Lrpprc, Lsr, Luc7l2, Macroh2a1, Mag, Mal2, Manf, Maob, Map2k5, Mcee, Mdh2, Mgst1, Micos10, Mpc1, Mpst, Mrfap1, Mrpl18, Mrps24,
Msmo1, Msrb1, Mtarc2, Mtch2, Ndufa3, Ndufaf8, Ndufb11, Ndufb7, Ndufb8, Nedd4, Nedd8, Nme2, Nme3, Npc2, Nr0b2, Nr1h4, Nrep, Nsdhl, Nt5e, Osgin1, Otc, Pah, Papss2, Pcf11, Pck1,
Pdia3, Pdia5, Pemt, Pgam1, Pgap6, Pgk1, Phlda3, Pigr, Pklr, Plaat3, Plau, Pmvk, Pnrc1, Polr2g, Polr2i, Pon1, Pon2, Popdc2, Ppa1, Ppif, Ppp1r3c, Ppp2r1b, Prdx1, Prodh1, Prph,
Psmb3, Psmb9, Psmc1, Psme2, Psmg1, Ptcd3, Pts, Pttg1ip, Puf60, Rab38, Ran, Rarres2, Rcbtb2, RGD1561181, RGD1565157, RGD1565889, Rheb, Rnf19a, Rnls, Rpl18, Rpl32, Rpl35a, Rpl6, Rps17, Rps3a,
Rps8, Sc5d, Sdf4, Sec11a, Selenoi, Selenow, Serpind1, Sert1, Slc16a1, Slc19a2, Slc22a7, Slc25a10, Slc25a30, Smad5, Smpd1, Snrnp25, Snrpel1, Snw1, Sod1, Sparc, Spp2, Sptbn1, Srd5a1, Srsf5, St3gal6,
Stac3, Stmn1, Stt3b, Sub1, Sult1a1, SULT1C1, Sult2a1, Sumo3, Swi5, Thada, Tmbim6, Tmed7, Tmed9, Tmem50a, Tmem97, Tnfrsf9, Tob2, Tpt1, Tsc22d1, Tsku, Tubb4b, Txnip, Ube2l6, Ube2r2, Ubl4a,
Ufsp2, Ugdh, Unc5a, Uqcc2, Uqcrh, Urah, Vps29, Xpo7, Yipf1, Zfp36

Gene set: Methimazole-100 mg/kg in Water-Rat-Liver-3d
